Organism: Homo sapiens
Source: Enrichr library LINCS L1000 Chem Pert
Set type: genes differentially expressed after treatment with a drug or compound
Resource: https://clue.io/

Up-regulated or higher (177):
ABI1, ACSL3, ADM, AKAP8, AKAP8L, AKR1B10, AKR1C1, AKR1C2, ALAS2, ANKHD1, AP1G1, ARAP2, ATF3, ATP1B1, ATP6V0B, ATP6V1D, ATP6V1G1, B4GALT1, BAG3, BBX, BCAP31, BCL6, BLVRB, BNIP3L, BRAP,
CD163, CD59, CD9, CDC25A, CES1, CHORDC1, CLDN8, CLU, CRABP1, CRISP3, CSRP2, CTNNAL1, CTSL, CXCL13, CXCL8, CYLD, CYP4B1, CYTH1, DDIT4, DNAJB1, DNAJB2, ECPAS, EMC3, ENPP2, ERP44,
F13A1, FAM53C, FASTKD5, FBXO11, FOXJ3, GABARAPL1, GADD45B, GCLC, GFPT1, GLUL, GOLGA4, GPRC5A, GSN, GSTA1, HBD, HECA, HMGCS1, HMOX1, HSP90B1, HSPA1A, HSPB1, HSPB8, HSPH1, IDI1, IDS,
IFRD1, IGHM, IL7R, INSM1, IST1, JMJD6, KAT6B, KDM3A, KIF5B, KLF10, KLHL24, KRT5, LAMP1, LBH, LCN2, LDLR, LGMN, LOC100506935, LUZP1, MAFB, MAFF, MALT1, MAP1LC3B, MAPKAPK2, MCL1,
MCUR1, ME1, MIR22HG, MKRN1, MSMB, MT1M, MT1X, MYLIP, NCOA3, NDRG1, NEDD4L, NPL, NRIP3, NUP58, NUP98, OGA, OSER1, P4HA2, PI3, PIK3R3, PLEKHB2, PLTP, PPP1R15A, PRKCD, PRNP,
PSAP, PTHLH, RAB11FIP1, RABEP2, RAE1, RB1CC1, RIOK3, RIT1, RLF, RND3, RNF10, RNF11, RNF114, RUNX1, RYBP, S100A9, SAR1A, SAT1, SCGB1A1, SELENBP1, SERTAD2, SFN, SFTPC, SGK1, SLC12A2,
SLC1A3, SLC25A36, SLC2A3, SLC6A8, SOD2, SPARCL1, STK17B, STX3, TARP, TAX1BP1, TENT5C, TMEM87A, TNPO1, TRIM36, TSPAN13, TUFT1, TXNIP, TXNRD1, UBXN7, UGCG, USP3, USP7, YPEL5, ZDHHC7, ZFAND5,
ZMYM5, ZNF394

Down-regulated or lower (141):
ABAT ABCC6 ABCD3 ABLIM1 ACADM ACOX2 ACTA2 AGT AKR7A2 APEX1 ARHGDIB ARMCX2 ATP5MC1 AZGP1 BRCA1 C2CD5 CAD CCNA2 CCND1 CCND2 CDC25B CDK4 CETN3 CFB COA3
COL1A2 COL3A1 COX11 CXCL12 DDB2 DDX60 DHRS1 DKK3 DNPH1 DOK5 DUSP6 E2F5 ERBB3 ERLIN2 FABP1 FAM216A FEZ1 GALE GATM GEMIN2 GINS1 GSTM3 HADH HMGA2 HMGCS2
HNMT ICAM2 ID1 IFI44 IFI44L IFIT1 IFITM1 IFITM2 IFITM3 IPO4 ISG15 ITGB4 KANK1 KCTD12 LEPR LGR5 LSM2 LSM6 MAD2L1 MANSC1 MARCKSL1 MCM3 MELK MET MGAT2
MGP MPV17 MPZL2 MRPL12 MRPL24 MRPL57 MSRB1 MST1 MTHFD1 MX1 MXRA5 MYB NAT1 NID1 NIPSNAP1 NR2F2 NREP NSL1 NT5E OAS1 PEG3 PLAT PMS1 PNMA2 POLE2
PON2 POP5 POSTN PRKACB PRORP PXDN PXMP2 PYCARD RAB4A RIDA RNF128 RUVBL1 SEC23A SERPINA1 SERPINA6 SERPINB9 SERPINE2 SKP2 SLC25A11 SLC37A4 SOX9 SPTSSA SRM SRSF7 SUCLG2
SULF1 TCFL5 TFPI2 TIA1 TIMM8B TIMM9 TMEM176A TMEM223 TOX3 TPM1 TRIM22 TSNAX TYMS UGT2B28 VCAN ZWINT

Gene list: LJP005 HEPG2 24H-radicicol-10
